Organism: Mus musculus
Source: Enrichr library RNAseq Automatic GEO Signatures Mouse
Set type: genes differentially expressed between conditions of a GEO RNA-seq study

Up-regulated or higher (250):
Cped1 H2-T24 Mmp13 Coro2a Gbp9 BC094916 Cd72 Tor3a Oas1a Dhx58 9930111J21Rik2 Trex1 Snx10 Sppl2a Sdc3 Dock8 Ifi211 Oas2 Rtp4 Ifi35 Ifi204 Itpr1 Tpm3 Znfx1 Timeless
Ifi205 Il1rn Trim30d Tent4a Irgm1 Mx1 Zfp619 Siglec1 Rsad2 Slfn1 Treml2 Gbp2 Tapbpl Oasl1 Isg15 Atf4 Mov10 Ube2l6 Agrn Casp1 Ifit1bl1 Adar Pnp Ell2 Isg20
Iigp1c Aftph Il21r Enpp4 Ms4a6d Csprs Stat2 Ifi203-ps Ifit1 Fcgr1 Trim30c Tasl2 Zbp1 Ifi208 Mthfd2 Xaf1 H2-T22 Zc3hav1 Cflar Irgm2 Mlkl Pxk Lgals3bp Cd274 Ifit3
Slc7a8 Gpr141 Evi2a Rigi Mitd1 Gvin3 Naa25 Ddit3 Aif1 Tpst1 H2-Q4 Ifi47 Etnk1 Gm43802 Ccl5 Ccdc86 Sass6 Mndal Lilrb4b Gbp6 Tnfsf10 Setdb2 Cd164 Parp3 Slc28a2
Trim12c Cd300lf Oas1c Zup1 Parp12 Coa5 Parp14 C3ar1 Klf6 Irf7 Lair1 Zcchc2 Tap1 Ms4a6c Gm12250 Epsti1 Nt5c3 Zranb3 Uba7 Tnfrsf11a Ifi44 Atp10a Herc6 Tlr3 AIM1
Erap1 Sp110 Ms4a4c Oas3 Ddx24 Adam33 Gm6548 Gbp3 Trim21 Ctsc Oasl2 Ifih1 Ascc3 Snx2 Samd9l Phf11b Aida Fndc3a H2-Q7 Il18bp Rnf34 Tgtp2 Slfn2 Lgals8 Rnf213
Pnpt1 Trim30a Trim25 Samhd1 Lrrk2 Slfn10 AI607873 Cd180 Gbp7 Ifi203 Trim30b Slfn4 Tasl Trim34a Cfb Aoah Ifitm3 Parp10 Irf9 Zfas1 Il15ra Daxx Trim5 Slfn8 Gm5431
Tent5c Slfn5 A530064D06RIK Ccr5 Stx16 Casp4 Rnf114 Ankfy1 Helz2 Sp100 Acod1 Casp8 Mthfr Eif2ak2 P4ha1 Dck Bst2 Tor1aip1 Gvin2 Mx2 Ifit3b Usp25 Nampt Stat1 Usp18
Ifi213 Nmi Prr5l Gm8113 Tdrd7 Kdr Phf11d Tor1aip2 Lgals9 Ddx60 Phf11a Tent5a Nectin4 Abcb1a Gvin4 Nlrc5 Pml Axl Ly6e Fbxw17 Slfn9 Tlr7 1600014C10Rik Ifi206 Dtx3l
Cmpk2 Calcrl Pde7b Parp11 Msr1 Igtp Morc3 Ifit2 Sp140 Fgl2 Parp9 B2m Azi2 Themis2 AW011738 Ms4a6b Slamf7 Slfn3 Ly6a Oas1g Milr1 Ifi209 Psme2 Trim12a Gvin1

Down-regulated or lower (250):
Uqcc6, Marveld1, Rps8, Gsta3, Vsir, H3c1, Gsn, Romo1, Abhd8, Gsr, Fam20c, Tfeb, Atp1a1, Ppard, Hopx, Hvcn1, Ptgir, Tomm7, Gabarapl1, Eif3f, Samd4, Fbxo32, Slc29a1, Dtx4, Gramd4,
Repin1, Txnrd1, Ptprs, Itgax, Prkcb, Tnfsf12, Bhlhe40, H2bc9, H2bc18, Lta4h, Zdhhc8, Rps29, Rassf3, Rps28, S100a4, Rarg, Gna12, Rab3il1, Agap1, Rps16-ps2, Adck5, H1f2, Mxi1, Cenpa, Zhx2,
Arid3a, H2bc12, AA414768, Gstp1, Fzd7, H4c1, B3gnt7, Plxnd1, Sesn1, Grk5, Cat, Pcbp4, Hnrnpa0, Emc10, Kctd11, Vat1, Pkdcc, St6gal1, Cbr3, Vsig10, Map4k1, Gabbr2, Pianp, Rps16, Akt2,
Scd2, Cnrip1, Nipal3, Mgst3, Pcid2, Gpx3, Acp3, Il27ra, Ndufb4, Dapk1, Ripor3, Ahnak2, Il11ra1, Cib2, Mical1, Cxcl14, Gpc1, Pabpc4, Ubxn11, Tymp, Pink1, Mmp19, Klhl21, Hgsnat, Slc48a1,
Actr1b, Nherf2, Creg2, Ldhb, Tceal9, Oplah, Ubl3, Imp3, St3gal3, Vwf, Gclm, Eef1a2, Rpl14, Cbr1, H2ac8, F3, Siglecf, Fmc1, Agap3, Eps8l1, Usf2, Tmc8, Gm15427, Dag1, C2cd2l,
0610009L18Rik, Fzd1, Fn1, Zfyve28, Fmo1, H2az2, Ncf2, Ptgs1, Atp2a3, Rpl12, Gmfg, Dusp2, Igf1r, Rps19, Ctnnb1, H1f0, Prkch, Tmt1a, Smo, Rnaseh2c, Tlnrd1, Tomm6, Alox5, Zmiz1, Ndufb6,
Rims3, Rasgrp2, Pskh1, Btbd17, Nr2f6, St6galnac6, Capn15, Lpin1, Padi2, Peli2, Tmem106c, Aldh4a1, Ndrg1, Trpm4, Ier5l, Prkar2b, Maz, Sort1, Large1, Stac2, Ankrd13b, Abca2, Coa6, Cbx7, Eef1b2,
Tsku, Mamdc2, Rpl22l1, Rpl10a, Igfbp4, Unc119, Pik3r2, Stk11ip, Dtx3, Tmem109, 5031439G07Rik, Stmn1, Maged1, Micos10, Socs3, Smim14, Gpi1, Mfng, Rpl3, Ckap4, Slc26a11, S100a13, Snx21, Pygl, Rpl11,
Nop10, Pelo, B4galnt1, H4c8, Srxn1, Mt1, Rpl36-ps12, Pccb, Cebpb, Bet1l, Ltbp3, Phpt1, Sack1f, Itgb5, Slc8b1, Galnt9, Wfs1, Ramp1, Man2a2, Pgd, Tmem132a, Ctdsp2, Pnkd, Zfp532, Gas2l1,
H2aj, Ypel3, Mlec, Ankrd54, Slc43a2, Tm7sf3, Itgb3, Pnrc1, Gm42674, Tacc2, Pkd1, Rnf166, Wsb2, Ifi27, Lamtor4, Klf9, Trmt112-ps2, Phldb1, Maff, Txn1, Matk, Phospho1, Uba52rt, Mcf2l, Ldlrad4

Set: Microrna-150 Seen Age-Related Macular GSE111322 1
Study: GSE111322
